# Talc_MIA PaCa-2

Organism: Homo sapiens
Source: Harmonizome dataset Tahoe Therapeutics Tahoe 100M Perturbation Atlas
Set type: drug perturbation
Association: gene-drug perturbation associations by differential expression of gene following drug perturbation
Measurement: gene expression by RNA-seq

Talc perturbation in MIA PaCa-2 cell line (Tahoe Therapeutics)

Increased expression (100):
- VIM (vimentin)
- MT2A (metallothionein 2A)
- PTMA (prothymosin alpha)
- GAPDH (glyceraldehyde-3-phosphate dehydrogenase)
- TM4SF1 (transmembrane 4 L six family member 1)
- FTH1 (ferritin heavy chain 1)
- ERRFI1 (ERBB receptor feedback inhibitor 1)
- CD44 (CD44 molecule (IN blood group))
- RPL12 (ribosomal protein L12)
- RAI1 (retinoic acid induced 1)
- RASSF8 (Ras association domain family member 8)
- FMNL2 (formin like 2)
- BIRC2 (baculoviral IAP repeat containing 2)
- PODXL (podocalyxin like)
- NPM1 (nucleophosmin 1)
- ZFP36L1 (ZFP36 like 1 zinc finger CCCH-type)
- RUNX1 (RUNX family transcription factor 1)
- FTL (ferritin light chain)
- RPS8 (ribosomal protein S8)
- SERPINE1 (serpin family E member 1)
- SLC4A7 (solute carrier family 4 member 7)
- ARHGAP5 (Rho GTPase activating protein 5)
- ACTG1 (actin gamma 1)
- IMMP2L (inner mitochondrial membrane peptidase subunit 2)
- RPS3 (ribosomal protein S3)
- EHBP1 (EH domain binding protein 1)
- RACK1 (receptor for activated C kinase 1)
- WWTR1 (WW domain containing transcription regulator 1)
- HDAC9 (histone deacetylase 9)
- MACF1 (microtubule actin crosslinking factor 1)
- RPS12 (ribosomal protein S12)
- NFAT5 (nuclear factor of activated T cells 5)
- EIF1 (eukaryotic translation initiation factor 1)
- BNIP3L (BCL2 interacting protein 3 like)
- RAB7A (RAB7A, member RAS oncogene family)
- TMSB10 (thymosin beta 10)
- ANKRD12 (ankyrin repeat domain 12)
- KLF6 (KLF transcription factor 6)
- SRGAP1 (SLIT-ROBO Rho GTPase activating protein 1)
- MT1E (metallothionein 1E)
- MT1X (metallothionein 1X)
- JUN (Jun proto-oncogene, AP-1 transcription factor subunit)
- CLIP2 (CAP-Gly domain containing linker protein 2)
- ANGPTL4 (angiopoietin like 4)
- ANXA2 (annexin A2)
- CMIP (c-Maf inducing protein)
- EREG (epiregulin)
- GBE1 (1,4-alpha-glucan branching enzyme 1)
- RPL19 (ribosomal protein L19)
- RPL18 (ribosomal protein L18)
- CSMD3 (CUB and Sushi multiple domains 3)
- AHNAK2 (AHNAK nucleoprotein 2)
- ZDHHC14 (zDHHC palmitoyltransferase 14)
- ZBTB38 (zinc finger and BTB domain containing 38)
- HPCAL1 (hippocalcin like 1)
- AGAP1 (ArfGAP with GTPase domain, ankyrin repeat and PH domain 1)
- RPL36 (ribosomal protein L36)
- RPS19 (ribosomal protein S19)
- CXCL8 (C-X-C motif chemokine ligand 8)
- ATP2B4 (ATPase plasma membrane Ca2+ transporting 4)
- SMURF2 (SMAD specific E3 ubiquitin protein ligase 2)
- SERPINB1 (serpin family B member 1)
- CAPRIN2 (caprin family member 2)
- SQSTM1 (sequestosome 1)
- RPS2 (ribosomal protein S2)
- HLA-A (major histocompatibility complex, class I, A)
- SDCCAG8 (SHH signaling and ciliogenesis regulator SDCCAG8)
- RPL4 (ribosomal protein L4)
- TMTC2 (transmembrane O-mannosyltransferase targeting cadherins 2)
- LOC102724023 (glutamine amidotransferase class 1 domain containing 3B)
- UACA (uveal autoantigen with coiled-coil domains and ankyrin repeats)
- P4HA1 (prolyl 4-hydroxylase subunit alpha 1)
- P4HB (prolyl 4-hydroxylase subunit beta)
- JMJD1C (jumonji domain containing 1C)
- RABGEF1 (RAB guanine nucleotide exchange factor 1)
- SRGN (serglycin)
- PSD3 (pleckstrin and Sec7 domain containing 3)
- RPL26 (ribosomal protein L26)
- SOX9 (SRY-box transcription factor 9)
- DOCK11 (dedicator of cytokinesis 11)
- MYOF (myoferlin)
- RALGAPA2 (Ral GTPase activating protein catalytic subunit alpha 2)
- PRAG1 (PEAK1 related, kinase-activating pseudokinase 1)
- TGM2 (transglutaminase 2)
- PATJ (PATJ crumbs cell polarity complex component)
- ERC1 (ELKS/RAB6-interacting/CAST family member 1)
- EFNA5 (ephrin A5)
- ZEB1 (zinc finger E-box binding homeobox 1)
- RPL37A (ribosomal protein L37a)
- RPL31 (ribosomal protein L31)
- NBEAL1 (neurobeachin like 1)
- LRRFIP1 (LRR binding FLII interacting protein 1)
- RAD51B (RAD51 paralog B)
- RPL27 (ribosomal protein L27)
- FLNB (filamin B)
- LRRC49 (leucine rich repeat containing 49)
- RPS14 (ribosomal protein S14)
- ANXA1 (annexin A1)
- ATF4 (activating transcription factor 4)
- RPS6KA3 (ribosomal protein S6 kinase A3)

Decreased expression (100):
HSPA5 SCD POTEF TXNRD1 HNRNPA2B1 GPRC5A ERO1A HSP90AB1 EEF2 HSP90AA1 PHLDA1 LOC112694756 HNRNPU MATR3 SLC38A2 SPAG9 XPO1 ITGB1 PKM HMGA1 TMSB4X HSPA9 HSPD1 CNOT1 ZFAND3
ZNF207 HSP90B1 PRKDC ZNF217 ADGRG6 SMC4 PABPC1 DYNC1H1 SFPQ WARS1 RBM25 DST SREK1 RBM39 UAP1 OLA1 YBX1 TAPBP SMG1 KMT2E TNPO1 NUP58 DIAPH3 CENPF ADAM9
SOD2 LDHA KCMF1 CALR TRA2B PRRC2C SPRY4 SF3B3 HNRNPD TNFRSF10D HNRNPA1 TUBB PDIA3 TENT4A DHX9 EIF4A2 IL1RAPL1 MYADM WDR45B SERPINA3 FXR1 PTK2 AHCTF1 SMARCC1 ECT2
SMCHD1 RTN4 MARCHF6 ZNF121 GART TBL1XR1 PNPT1 CAPRIN1 FUBP1 GNB1 GARS1 SINHCAF LRPPRC TRA2A RLF PDE10A ADAM17 RLIM XPO6 EZR DHX15 ANLN ADAM10 ZNF148 MTF2
